Organism: Homo sapiens
Source: Enrichr library LINCS L1000 Chem Pert
Set type: genes differentially expressed after treatment with a drug or compound
Resource: https://clue.io/

Up-regulated or higher (55):
TCN1, RGS4, MUC4, CXCL8, CDH3, FOSL1, ALDH1A3, CA12, TXNRD1, MMP7, SPP1, ALDH3A1, AAK1, ITPR1, UCHL1, MAP2K3, G6PD, SCPEP1, PRAME, SPARCL1, TMC5, IGHM, GCLC, AKR1B10, TRPV2,
ATF3, SPTBN1, ADM, TBX2, STK17A, DNM1, UGDH, GEM, TFAP2B, DUSP6, SCGB1A1, NEFL, P4HTM, DUSP22, HOXB2, PPARG, ME1, SERPINB3, FGFR1, WFDC2, LGALS8, IGFBP3, GCNT3, ALCAM, CLDN8,
LCN2, NQO1, ALDH1A1, AKAP12, TCF4

Down-regulated or lower (47):
AHNAK2, BASP1, BEX3, C5, CADM1, CANT1, CBS, CEBPA, CELF2, CHN1, CLIC3, COL1A2, COL3A1, CPS1, CXADR, DAPK1, DES, DHCR24, DHCR7, DSG2, EBP, EFNA1, EMG1, ERBB2, FABP1,
FGFR2, FHL1, GINS2, HEPH, IL32, LUM, MRPS16, MSMO1, NIPSNAP1, RARRES2, RBKS, ROBO1, SAMSN1, SCD, SLC38A1, SLC38A2, TAGLN2, TMEM97, TMSB15A, TRMT5, TUG1, TYMS

Gene set: LJP005 HEPG2 24H-AS-601245-1.11
